Organism: Homo sapiens
Source: DSigDB
Evidence: expression signature from Connectivity Map microarrays

Down in PC3 cells (5):
ATXN7L3B EML4 PEG10 PTP4A1 SKP2

Compound: propranolol
